Gene list: Ranolazine
Species: Homo sapiens
Database: Enrichr library LINCS L1000 Chem Pert Consensus Sigs
Set type: genes differentially expressed after treatment with a drug or compound
Resource: https://maayanlab.cloud/sigcom-lincs/#/Download

Up-regulated or higher (248):
DNM1L AHSG S100A12 SLCO1B3 AMD1 KAZN C1R SCUBE2 THOC7 STUB1 KRT13 PLBD1 SRRM1 RNASE2 AKT3 ESR1 EPHX1 PRMT1 TES EVL TPD52L1 PARD3 SNCA GPI POLR2I
HYOU1 CCL20 KRT19 SMAD1 NCKAP1L CD177 UBE2S PDE4A TRIB2 HBB GIMAP6 GNAS NFIC CHFR S100A8 SEMA4C NRCAM CFB LAPTM4B PIN1 GATM TSPYL5 PENK RFC2 NEBL
NR2F2 CX3CL1 EPHX2 IGFBP4 PRDX2 TRIP6 EMP3 USP9Y COG7 CHST2 MAOB RAB8A TRIP10 OLFM4 LTF DHRS7 GATA2 GPD1L CES1 GNLY MYB MMP7 CHI3L2 PTGDS SSBP2
PITPNC1 CYBA MAPKAPK2 PFN1 FAM171A1 NKX3-1 CHI3L1 CAPNS1 PRAME GLUL ALDH2 CLU IFITM1 TPM4 SLC24A3 ECHDC2 CCNF APOA1 PACSIN3 PCP4 ITGA4 EMP2 NFATC4 APOC1 ZDHHC4
EFHD1 INA MMP12 TBX2 CADM1 ADAMTS3 TIMP1 TMEM158 VCAM1 PKM ELF3 LCN2 CD38 SERPINA3 IFITM2 CYFIP1 AUTS2 GZMB CDH2 SERPINF1 PFKL HACD1 CSTA YWHAE APOH
CAPG FAM107A RNF130 SQOR TIMM9 PRF1 ADGRL2 HEATR1 PLK1 CYCS RHOB DDX3Y PRKCA NSG1 MKNK2 TMEM176B DNAJB6 BCL2A1 PON3 NEFH TRIM28 ZIC1 RNF167 CST3 ALDH1A2
HOXC10 SUMO3 MAMLD1 TGM2 CASP3 COCH NPY FABP1 MLF2 DLD TARBP1 IDH2 IFITM3 AOC1 RHOBTB3 S100A9 RELA IDO1 GPER1 ALDH8A1 SLC5A6 RNASET2 CCDC47 PLIN2 ALB
GANAB DNTT CXCL5 LCK HERC5 KCNMB1 IGFBP2 LEPR HBD KANK2 HLA-DQA1 PBX1 TOR1AIP1 MCCC2 CARHSP1 PPP1R3C RARRES1 HP NME4 CLPTM1 GSTT1 CYB5R2 KDELR1 ACTN1 ALDH7A1
DPYD PRPF8 TFPI2 EIF1AY CTPS1 CDC42EP4 PEG10 GLDC TNFAIP2 LMNB1 LSP1 U2AF1 DIP2C SLC4A1 KYNU FGG GPM6B CXCL12 CENPU GYG1 ADAMTS1 TOMM20 SLC39A8 RBP1 TGFBR3
PLAC8 NR1H2 APOC2 FCN1 RRAGD GGPS1 RNH1 AOX1 SNRPB KDM5D CKB CNN1 ACTB USP7 PSCA SLC47A1 RSL1D1 CCNB1IP1 IGFBP5 DEFB1 E2F2 TBC1D4 AGT

Down-regulated or lower (244):
ABCC3, ABHD3, ABHD4, ACTA1, ACTA2, ADIPOQ, AMDHD2, AMIGO2, ANKRD12, ANXA3, ANXA5, APOLD1, APP, APPL2, ARFGEF1, ARG2, ARHGAP25, ARHGAP29, ARL14, ARL4C, ARNT2, ASPH, ASPN, ATP6V1A, ATP6V1C1,
ATP6V1D, ATP8B1, BBX, BCAR3, BGN, C2CD5, CALCRL, CALD1, CAMSAP2, CARD10, CCN1, CCN2, CD209, CD36, CD52, CD55, CD58, CD63, CDK14, CHAC1, CHMP2B, CHRDL1, CLDN1, CLEC2B, CLIC5,
CLNS1A, COL10A1, COL11A1, COL17A1, COL3A1, COL4A2, COL5A2, COMP, COQ8A, CRLF3, CSGALNACT2, CTSZ, CYP1A1, DAD1, DDIT3, DDX21, DDX3X, DIP2A, DOCK9, DUSP6, EIF1AX, EMP1, ENPP1, EPCAM, ETS2,
EVA1B, EVI2A, F13A1, F2RL1, F3, FABP4, FAP, FBN1, FBXW12, FGD6, FILIP1L, FRZB, FST, G0S2, GADD45A, GDF15, GNAI1, GOLGA8A, GOLM1, GRB7, GRP, GTF2E1, HAPLN1, HAUS2, HOPX,
HOXB6, HSPA6, HSPA8, HSPBAP1, IFI16, IFI27, IL17RB, IL1R2, INHBB, INPP5F, INSIG2, ISG15, ITGA6, JAG1, JMJD1C, KDM6A, KDSR, KLHL41, KRT14, KRT17, LAMB3, LMO3, LOX, LOXL2, LPCAT1,
LPL, LRP8, LRRC1, LRRC15, LTB, MAF, MAP4K4, MAP7D1, MBOAT7, MDK, MECOM, MEF2C, MET, MFAP2, MICAL2, MTX2, MXRA5, MYBPC1, MYL1, MYL2, MYO1B, NEDD9, NFATC3, NOTCH1, NOTCH2NLA,
NUAK1, OLFML2B, OMD, OSBPL10, PAWR, PDE4DIP, PDGFC, PDHX, PDK4, PDLIM5, PHTF2, PIR, PJA1, PKP2, PLA2G4A, PLAAT3, PLEC, PLEK2, PLEKHB1, PLSCR3, PLXNA1, POSTN, PPARG, PPOX, PPP3CA,
PRDX3, PRR11, PRSS3, PSMD11, PTPRE, PTPRN2, PUM3, QSOX1, RABGGTB, RAMP1, RASGRP3, REX1BD, RGCC, RGS13, RGS3, RNF128, RNF13, RPS6KA2, RPS6KA5, RRP12, SCGB1D2, SCGB2A1, SCGB2A2, SCPEP1, SEMA6A,
SERPINB5, SFRP4, SHC1, SIK1, SLC12A2, SLC16A6, SLC20A1, SMC1A, SNAI2, SNRK, SPINK1, SPINT2, STK10, STK39, STXBP6, SWAP70, TAGLN, TAOK1, TAOK3, TCF4, TESK1, TFF3, TGFA, TGFBR2, THBS2,
TIMM22, TIMP3, TM6SF1, TNNT1, TNS3, TOM1L1, TP53BP2, TPM3, TSPAN8, TTN, TXNRD1, VDR, VEGFC, VNN1, WSB1, ZNF160, ZNF395, ZNF721, ZRSR2
